Gene list: CPC014 ASC 24H-v4877-10.0
Species: Homo sapiens
Database: Enrichr library LINCS L1000 Chem Pert
Set type: genes differentially expressed after treatment with a drug or compound
Resource: https://clue.io/

Up-regulated or higher (214):
ABCA5, ABCA6, ACKR4, ACSBG2, ACTG1, ACTL8, ADAMTS1, ADAMTS7, ADIPOR1, ADO, ADRA1A, AGO2, AKAP8, AKAP8L, AKR1B1, ALDH18A1, AMDHD2, ANKRD10, ANKRD36BP2, ANXA11, APEH, APOL2, APOOL, AQP1, ARG2,
ARHGAP33, ARHGAP35, ARID4B, ARID5B, ATAD3A, ATF1, ATG12, ATG9A, ATP1A1, ATP2B2, ATP2B3, ATP2C1, ATXN10, B3GALNT1, B4GALNT1, BAG4, BAP1, BCL7C, BMP15, BTN2A2, BTN3A3, C11orf71, C1orf116, C6orf62, CACNA1B,
CALU, CARMIL1, CASP10, CCDC59, CCL25, CCND2, CD44, CDADC1, CDC14B, CDH6, CDK4, CEACAM21, CENPF, CEP104, CERS4, CHD8, CHTOP, CIAO3, CLDN7, COL2A1, CPB2, CREB1, CREB3L1, CRKL, CSTF2T,
CTBP1, CYLD, DCUN1D4, DDAH2, DDB1, DDX28, DDX60, DHRS12, DNAAF2, DNAJC24, DR1, DYSF, EDA2R, EGF, EGFR, EI24, EIF1AX, EIF4E2, ELAVL1, ELF5, EMC7, EN1, ENPP1, EPHA3, ERAP1,
ERBB3, ESRRA, FAIM, FAM149B1, FAM174C, FAM234B, FANCG, FGF6, FGFR2, FLOT1, FMO3, FOXC2, FRY, FUT6, FZD8, GABRB2, GALNS, GATA4, GCFC2, GGT1, GIN1, GNAT3, GPR107, GPR22, GREM2,
GRIK2, GRIN2A, GRK3, H2BC4, HEG1, HEMK1, HERC6, HFE, HIC2, HINT1, HLA-DRA, HLA-F, HNF4G, HNRNPAB, HOMER2, HSPA9, HTATSF1, HTR3B, HUNK, HUS1, IFNA2, IGHM, IL16, IMPG1, INKA2,
IPO7, ITGA2B, JPT2, KCNK1, KIF5C, KLHL21, LAMA2, LAP3, LINC00597, LOXL3, LSM14A, MAPKAPK5-AS1, MFF, NPC1, NPEPL1, NR1H2, NR4A1, NR4A2, NUDT21, OXSR1, P4HTM, PAN2, PAX8, PHKB, PLXDC1,
PLXNA1, PNKP, PNP, PPP6R1, PRCP, PRKCI, PRR15L, PSIP1, PTMA, PWP1, RAB3GAP2, RAD50, RAD51C, RASL12, REG1CP, REX1BD, RHOV, RPA1, SLC35A1, SMC1A, SOX11, SPR, STUB1, SYK, SZRD1,
TAF1A, TAF7L, TCF3, TIMP2, TLL2, TMEM97, UBE3C, UBQLN2, UGCG, UTP14A, VAPB, WNT7A, WSB2, XBP1

Down-regulated or lower (169):
ABCF3, ACSL1, ADCY1, ADH5, ADK, AHCYL1, AJAP1, AKAP1, AKAP10, ALAS1, ALDH3B1, ALDH8A1, AMACR, ANGEL2, AP3D1, AP3S2, APC2, APOC4, APOE, APOL5, ARHGAP25, ARHGAP33, ASCL1, ASGR2, ATF4,
ATP8A1, ATRX, ATXN3, B4GALT7, BCL6, BNIP1, BPIFA1, BRCA2, BUB1, C14orf93, C2orf68, CACYBP, CALR, CASQ2, CCL18, CD320, CDC14A, CDKL3, CELF2, CENPC, CIZ1, CLEC7A, CLTA, CORO2B, CPA4,
CR2, CRAT, CSGALNACT2, CUL3, CYP1A1, CYP3A4, DAPK1, DBR1, DBT, DCK, DIO3, DNAH3, DNAJB1, DNPH1, DOK4, DPF2, DPY19L2P2, DRP2, DYNC2LI1, DYRK1A, EIF3M, EIF5A, EIF5B, ELAVL4, EML3,
EPAS1, ERAL1, ESYT1, EVA1B, FAM135A, FAM182B, FIS1, FOXM1, GABRR2, GHR, GLOD4, GM2A, GMFB, GNG5, GPAA1, GPR85, GPR88, H2BC8, HBB, HBS1L, HEPH, HLA-DQB2, HNRNPF, HSD17B12, ICAM3,
IDUA, IGFBP1, IL22RA1, INF2, ING1, INPP5K, IQGAP1, IQGAP2, ITSN1, JMJD7, KANSL1L, KBTBD11, KCNJ12, KIT, KNOP1, LGI2, LGR4, MACF1, MAPKAPK2, MAPKBP1, NAV2, NFIL3, NKAPD1, NOTCH1, NR2E3,
OLFML2B, OR10J1, OSER1, PACSIN3, PAK4, PDLIM1, PIK3C2B, PLEKHH3, PMM2, PRKACA, PRKACB, PRR16, PVR, RAB27A, RADX, RAP2A, RBM15B, RECK, RETREG2, RFX5, RITA1, RRP8, RSU1, SLC5A6, SMNDC1,
SPP1, STIMATE, TCAF1, TCP11L1, TENT4A, TGFBR2, THRA, TIMCC, TP53, TRIM2, USP14, ZNF783, ZNF787, ZNF79, ZNHIT2, ZNHIT3, ZNHIT6, ZSCAN12, ZYX
